# C17orf97

Organism: Homo sapiens
Source: CM4AI KOLF21J CRISPRi Gene Perturbation Atlas, Harmonizome

Up-regulated genes (295):
ANXA1, TNN, SLC6A18, IFIT2, ZMYND15, PCDHGB1, RNF148, GABRG1, DSPP, CREG1, ZNF354C, LIPA, PLA1A, WDR64, ALDOB, CCDC106, KCTD21, TMEM100, PCDHGA11, SHD, PNMA5, STARD5, SLC46A3, IDH3A, TADA2B,
MAML1, CDR2, ALDH9A1, CD93, CYP7A1, PWP1, FAIM2, ATP1A4, TNNI1, MACROH2A1, BGN, GRM6, ARL13A, LDLRAD2, H3-5, LDB3, NDUFS3, ZMPSTE24, C5orf34, CYP3A4, SLC5A8, TMEM204, GIP, PDCL2, TG,
CFAP61, SPHK1, ZPLD1, PVRIG, SPINK6, ZNF177, OPTC, LOXL4, RGS8, GPR68, DNAJB13, EIF4G2, FITM1, SPON2, EFCAB3, ADRB2, DDC, HHLA2, MATCAP2, SCRIB, SLC27A6, NEK8, PXT1, CCDC178, CBY1,
RAET1E, SDHB, MS4A7, FAM135B, PRDM4, PRNP, FAM229B, MTPN, SERPINC1, HPRT1, CA10, SUZ12, MYL10, ACP4, LAMA4, HRK, MS4A13, SYT12, ALDH8A1, OR2AG2, ZNG1E, CITED1, SERINC4, GJB5, ARHGEF6,
CALHM5, RGPD1, RIMBP2, SLC39A5, ERMN, P2RY13, ZDHHC6, H4C6, KCNK15, LTBP2, KIAA0513, NEFM, KCNJ1, SH2D6, OR10AG1, GPR35, GALNT5, RAB36, CIBAR2, LOC128125822, GP1BB, SMARCD1, POPDC2, RLBP1, EIF4B,
OTOA, STT3B, RSPO4, MYMK, PDRG1, CSRNP3, PARP15, ABLIM1, TEX29, CCDC121, COX8C, SYT5, COL2A1, ERICH6B, PNLIPRP2, SLC7A5, CRIP1, SLC11A1, TCEA3, BCCIP, CXCR4, MAGED4, GPBAR1, MS4A4E, HSPA4,
ABO, LMNTD1, TEKTIP1, NSDHL, ZMYM4, LCN15, TNFSF4, NPAS4, C6, ZNF587B, LCT, ADGB, PRDM6, ARK2C, LEF1, CIMIP2C, FAM167A, CHRDL2, SCNN1G, PRXL2A, FERMT3, MICA, CFAP47, MT1H, TUBB8,
SH3D19, DAW1, HORMAD1, PHF24, CLEC5A, SLC38A3, RASGRF1, SLCO1B3, TGM5, SLC16A8, PCDHGA12, ZNF541, BCL2L11, MT1M, NPFF, SPAG6, NPM3, RGPD3, PROSER1, MT3, STRIT1, NEK3, PAX5, SDR9C7, FBXO22,
BAG3, CLUH, TLR2, AXIN2, ZSCAN1, MINDY4B, OTP, REL, CSRP3, C12orf71, PRRX1, TCF23, RERGL, ZNF593OS, SGCE, SCRT2, MBOAT4, NSMCE2, KCNRG, TNFRSF1B, PHF13, MTIF2, CDH19, NDUFA10, CYP2A6,
SAP130, TMEM45B, GNG8, SH3RF1, FAM20C, NLRP3, PTGS2, RIN3, STRC, PDZRN4, SLC7A4, MYH9, P2RY11, SGK2, DLGAP2, ADRB1, OR2L2, HSD3B2, MORC1, RUMY1, PHF5A, ITGA10, VMAC, CALU, USP26,
SLFN12L, LRRC10B, CARS1, TLE6, PRR18, HLF, COX6C, MSC, NHLH1, LYNX1, LDHC, ZNF33A, DOCK6, CARD18, HGFAC, CXorf58, B3GNT3, SLC26A6, TRIP10, GATA3, RSPH4A, CRYGN, TMEM120A, IL11RA, KCNK17,
PLCZ1, DCDC2B, KLHL31, COXFA4, MYOCOS, PSIP1, PAN2, NSUN2, SFXN3, GGA3, FAM107A, COMT, FLACC1, SNAI1, STMND1, CASQ1, SPDYE6, PJA1, COXFA4L2, TMEM31
